# Transcriptome Analysis Sfp45 Knockdown GSE135128 1

Organism: Homo sapiens
Source: Enrichr library RNAseq Automatic GEO Signatures Human
Set type: genes differentially expressed between conditions of a GEO RNA-seq study

Up-regulated or higher (250):
LEMD3, RAP2B, MRFAP1, BTBD2, RPRM, IFI27L2, PHPT1, TBC1D9, NGRN, TIGAR, LRP1B, BLOC1S2, CUEDC2, SPRING1, PTCH2, SPATA18, APOE, MAPRE1, FBXO22, RHOC, ZNF594, PCMTD2, COL17A1, TP53INP1, DAPK1,
SUMO3, CDKN1A, FDXR, CHPF2, SH3GL1, MAPK8IP2, FAM32A, STMN3, EFNB1, MED24, TUSC3, MLLT11, MARVELD2, DNAI3, ATP6V0A1, ZNF629, TNFRSF10D, ERAL1, AEN, CENPB, APH1A, VCAN, HNRNPM, RP1-34B20.21, SYNJ1,
SNN, RAI14, VGLL4, SNRNP25, GLTP, PHLDA3, WDR1, PGPEP1, CA5B, TBX3, ZNF219, FAM111B, BEX1, ARAP1, SMPD4, CEBPA, EMC10, GDAP1, NUTF2, SYP, RAD51C, NDUFAF8, TLE5, CORO7, EDA2R,
BASP1, CD63, NEFL, ARF5, MAF, SLC25A6, ZFTA, MCM5, HNRNPH1, RADX, MAP3K10, TUBB6, PSMC4, GPRIN1, H4C2, NECAP2, APPBP2, SCN2A, RRM2B, CAP2, MAP2K2, SESN1, C5orf63, TM7SF3, LRRC8A,
WBP1, TALDO1, NECTIN4, HMGB1, PLK2, H1-10, H3C10, MCUB, CEBPE, IGSF3, MTCL3, FEN1, MYL6, CCDC57, ZDHHC17, ANKRD13A, ADIPOR1, SLC13A4, ELAVL1, TRIAP1, MSN, LAMP1, GPRC5A, MDM2, ISCU,
BAX, MYSM1, ARHGAP30, GPATCH1, STAT3, ZNF703, MTPN, TRIP12, BCKDK, FRMPD2, RPS19, KITLG, PCNX2, NR2F1, MAP3K7, LTAP1, PRKAB1, ANTXR2, ASCC3, RBM42, ZNF302, TUBB3, XPR1, SOWAHA, SLC9D1,
PLXNB2, AKR1B1, ABHD8, CNOT11, CLPTM1L, H2AC12, ARHGAP10, MSL3, NOL8, DHRS2, ZNF608, B4GALT5, DPY19L2, EI24, STMND1, VASP, PITX1, PLCG2, NR2C1, GABARAP, GPX1, GET3, PIDD1, HERC2P9, NT5C3B,
TMSB4X, SELENOP, TPRG1L, CEP295, RPS27L, PLEKHM2, CACTIN, MFGE8, PGBD5, H2AC16, HSF2, FAABTP, PIP4K2A, H3C4, ZNF81, NRP1, H2BC18, INPP5D, RPL28, CBR1, VANGL2, ZDHHC12, RINL, ATP13A1, PGM2,
IGFBP7, GNB1, LYPD1, HMGA2, TOMM6, TP53I3, HRAS, ZNF428, GET4, TUBA1A, RGS2, ZNF224, ACTA2, USF2, RPS6KB2, DPY19L4, KDM6A, RBM3, LGR5, MAP3K3, RPA1, CYB5B, MARCHF8, PFN2, ACTR1A,
LMBRD1, F11R, NRSN1, RCAN3, IP6K2, SFMBT2, ZNF503, RBM38, HOXA5, TAF10, H4C1, ZNF780B, ANKRD29, CLCA2, JUND, AASS, EPM2AIP1, H2BC8, CHMP3, MYBPHL, ZKSCAN1, ACTB, FBXW7, HIPK1, DNAJA1

Down-regulated or lower (250):
MYO1C, SRPK1, TENT5C, ZNF652, RRAGD, DDX21, MRPL17, PAICS, PLEKHA3, PRRG1, SYPL1, TMEM245, ATF4, SCD, PRELID3B, MCMBP, ASS1, CEP55, KIF3B, PRKAA2, PPP2R1B, EMB, CMTM4, ASNS, NAMPT,
PRMT3, AARS1, ERLIN1, CDC25A, CKS1B, OTUD4, TM9SF3, ALG10B, RAB11FIP2, GRSF1, EPRS1, TNPO2, HP1BP3, BMP6, MIGA1, DDHD2, FKBP4, SLC9A7, ZBTB41, TMEM64, NECAP1, TMEM255A, ZNF711, FEM1B, ATF3,
UNG, TARS1, VDAC1, LAMA1, SDC4, TMEM168, HACD3, PHLPP2, UCK2, SLC4A4, GPX4, LONRF1, RPS2, ERLIN2, PAM, LDHA, SNTB2, PYCR1, PSAT1, SLC39A10, LSM11, PFKP, FKBP10, SSR3, SORL1,
PGM3, RFX5, MTHFD1L, ACVR2B, JPT2, LRRC58, TSC22D3, SLC39A14, CUL4B, RO60, OGT, SLC15A4, PCK2, UHMK1, MTHFD2, UBE2Z, MYO1D, G3BP1, STC2, GPI, KLHDC10, N4BP2, NRAS, CHRNA5, HSD17B10,
SNAPC1, KCTD3, BRI3BP, ACSL4, RNF169, AK4, CPNE3, EIF3D, TUB, ACLY, UBA1, ENO2, RNASET2, ADAMTS1, PITHD1, FAM169A, ITGAV, MTR, TOMM20, REEP3, PFKM, TEX15, ZMYND11, CMPK1, NCAPH,
ADAM15, ERAP1, CCT6A, SLC4A7, COCH, ZNF548, CFAP97, SACS, MPI, COPS6, SAT1, RPS2P5, KCTD12, HSPD1, CACUL1, KIT, UBE2E1, ERO1A, CLU, ABCB10, GNPNAT1, NUP43, SNRPA1, APRT, SLBP,
CPNE1, ZNF460, P4HA1, NDRG1, HSDL1, GSPT1, ZBTB10, MOB1A, SINHCAF, KIF2A, ENAH, SFXN2, NEK7, DKC1, ARL5B, SSR1, CBFB, SERBP1, EPDR1, FUBP1, RFX3, POLR3D, MTX3, RIMKLB, SLC1A5,
UACA, PANK3, DDIT4, BMAL2, CD46, PHGDH, GAN, ARRDC4, HMGN1, LMAN1, KPNB1, SDE2, ECPAS, EIF2S2, IDS, FKBP9, PDK1, CANX, TSEN15, SERP1, HELB, MBNL3, NNT, GNB4, HERPUD1,
MYC, CARNMT1, XPOT, CCND2, HUWE1, RCN1, MZT1, CA8, BTRC, LPGAT1, BNIP3, GNL3, HLTF, PPIF, INTS13, NEMP1, PROCR, TRIB3, GLUL, NDUFS4, AHNAK, ADAM9, TRAP1, SLC16A1, OGA,
VEGFA, SMARCC1, RPL7L1, HSP90B1, EIF2D, IDI1, EIF4EBP1, AHNAK2, RP5-862P8.2, SUDS3, VMA21, ENPP1, HK2, HSPA1B, CCSAP, GPT2, CHD1L, EIF3B, ATP5MF, C1QBP, SCARA5, PAWR, SLC7A2, SLC7A11, FGFR3

Study: GSE135128
